# AB-55-DE17_10uM

Organism: Homo sapiens
Source: Harmonizome dataset NIBR DRUG-seq U2OS MoA Box Gene Expression Profiles
Set type: drug perturbation
Association: gene-drug perturbation associations by differential expression of gene following drug perturbation
Measurement: gene expression by RNA-seq

Dose=10uM, (R)-6-((3-Chloro-5-cyanopyridin-2-yl)amino)-4-(cyclopropylamino)-N-(2-fluoro-3-hydroxy-3-methylbutyl)nicotinamide, interleukin 1 receptor associated kinase 4 targeting IRAK4 (Novartis, 75204288)

Increased expression (1):
NT5DC2

Link: https://pubchem.ncbi.nlm.nih.gov/compound/75204288
